Gene list: Loperamide (hydrochloride)_HOP62
Species: Homo sapiens
Database: Harmonizome dataset Tahoe Therapeutics Tahoe 100M Perturbation Atlas
Description: Loperamide (hydrochloride) perturbation in HOP62 cell line (Tahoe Therapeutics)
Set type: drug perturbation
Association: gene-drug perturbation associations by differential expression of gene following drug perturbation
Measurement: gene expression by RNA-seq

Increased expression (100):
- HSP90AB1 (heat shock protein 90 alpha family class B member 1)
- ELL2 (elongation factor for RNA polymerase II 2)
- FAM13A (family with sequence similarity 13 member A)
- ERRFI1 (ERBB receptor feedback inhibitor 1)
- SPAG9 (sperm associated antigen 9)
- NUP58 (nucleoporin 58)
- NPM1 (nucleophosmin 1)
- ZNF292 (zinc finger protein 292)
- USP3 (ubiquitin specific peptidase 3)
- HILPDA (hypoxia inducible lipid droplet associated)
- MIMS1 (mitochondrial inner membrane structural 1)
- STC1 (stanniocalcin 1)
- ATP13A3 (ATPase 13A3)
- RLF (RLF zinc finger)
- HELZ (helicase with zinc finger)
- NAMPT (nicotinamide phosphoribosyltransferase)
- RBPJ (recombination signal binding protein for immunoglobulin kappa J region)
- RNF145 (ring finger protein 145)
- RNMT (RNA guanine-7 methyltransferase)
- OGA (O-GlcNAcase)
- WDR45B (WD repeat domain 45B)
- ERO1A (endoplasmic reticulum oxidoreductase 1 alpha)
- GOLGA4 (golgin A4)
- SERPINE1 (serpin family E member 1)
- PSMD14 (proteasome 26S subunit, non-ATPase 14)
- PGK1 (phosphoglycerate kinase 1)
- RNF24 (ring finger protein 24)
- CANX (calnexin)
- HSP90B1 (heat shock protein 90 beta family member 1)
- NGLY1 (N-glycanase 1)
- CD109 (CD109 molecule)
- KMT2E (lysine methyltransferase 2E (inactive))
- BHLHE40 (basic helix-loop-helix family member e40)
- FAM162A (family with sequence similarity 162 member A)
- DHX15 (DEAH-box helicase 15)
- UBA6 (ubiquitin like modifier activating enzyme 6)
- TFG (trafficking from ER to golgi regulator)
- KDM3A (lysine demethylase 3A)
- VAPA (VAMP associated protein A)
- P4HA1 (prolyl 4-hydroxylase subunit alpha 1)
- CHD1 (chromodomain helicase DNA binding protein 1)
- LCORL (ligand dependent nuclear receptor corepressor like)
- TAC4 (tachykinin precursor 4)
- DDIT4 (DNA damage inducible transcript 4)
- EGLN1 (egl-9 family hypoxia inducible factor 1)
- WAC (WW domain containing adaptor with coiled-coil)
- KHDRBS3 (KH RNA binding domain containing, signal transduction associated 3)
- INSIG2 (insulin induced gene 2)
- NPEPPS (aminopeptidase puromycin sensitive)
- FNDC3B (fibronectin type III domain containing 3B)
- QKI (QKI, KH domain containing RNA binding)
- UBR5 (ubiquitin protein ligase E3 component n-recognin 5)
- ARRDC3 (arrestin domain containing 3)
- MAP3K2 (mitogen-activated protein kinase kinase kinase 2)
- TOP2B (DNA topoisomerase II beta)
- HNRNPDL (heterogeneous nuclear ribonucleoprotein D like)
- ADAM17 (ADAM metallopeptidase domain 17)
- HMGB2 (high mobility group box 2)
- SLC2A3 (solute carrier family 2 member 3)
- BTAF1 (B-TFIID TATA-box binding protein associated factor 1)
- SEC23A (SEC23 homolog A, COPII component)
- ARID4B (AT-rich interaction domain 4B)
- RAB8B (RAB8B, member RAS oncogene family)
- AFF4 (ALF transcription elongation factor 4)
- SETD5 (SET domain containing 5)
- HSPA5 (heat shock protein family A (Hsp70) member 5)
- ITGB1 (integrin subunit beta 1)
- CLINT1 (clathrin interactor 1)
- SUCO (SUN domain containing ossification factor)
- TSC22D2 (TSC22 domain family member 2)
- HDAC3 (histone deacetylase 3)
- MARCHF6 (membrane associated ring-CH-type finger 6)
- MIS18BP1 (MIS18 binding protein 1)
- PTMA (prothymosin alpha)
- FXR1 (FMR1 autosomal homolog 1)
- KMT2C (lysine methyltransferase 2C)
- PUM2 (pumilio RNA binding family member 2)
- SRP54 (signal recognition particle 54)
- PPP2R2A (protein phosphatase 2 regulatory subunit Balpha)
- HOOK2 (hook microtubule tethering protein 2)
- HNRNPR (heterogeneous nuclear ribonucleoprotein R)
- TPX2 (TPX2 microtubule nucleation factor)
- PDIA3 (protein disulfide isomerase family A member 3)
- PICALM (phosphatidylinositol binding clathrin assembly protein)
- NDUFV2 (NADH:ubiquinone oxidoreductase core subunit V2)
- AMPD3 (adenosine monophosphate deaminase 3)
- CTNNA1 (catenin alpha 1)
- SEC24A (SEC24 homolog A, COPII component)
- TFRC (transferrin receptor)
- ZFC3H1 (zinc finger C3H1-type containing)
- PJA2 (praja ring finger ubiquitin ligase 2)
- MATR3 (matrin 3)
- CASC3 (CASC3 exon junction complex subunit)
- NOP58 (NOP58 ribonucleoprotein)
- CNOT8 (CCR4-NOT transcription complex subunit 8)
- RICTOR (RPTOR independent companion of MTOR complex 2)
- UBA2 (ubiquitin like modifier activating enzyme 2)
- ECT2 (epithelial cell transforming 2)
- HIF1A (hypoxia inducible factor 1 subunit alpha)
- CLEC1B (C-type lectin domain family 1 member B)

Decreased expression (100):
GAPDH, VIM, COL5A1, IGF2, NDRG1, HMGA2, CD44, NAV1, KCNMA1, FN1, CDH13, TMSB10, SIPA1L3, DCBLD2, GLIS3, COL6A1, EXT1, ACTG1, MT2A, MYO10, COL6A3, HSP90AA1, NALF1, AGAP1, EGR1,
ITGA3, RAI14, RFX8, GBE1, P4HB, ZBTB20, TPT1, ASPH, CCND1, EGFR, MAML3, AHNAK, PITPNC1, COL6A2, RPS6, ATXN1, CLMP, AFF3, TANC2, FMN1, BICD1, POTEF, ANKRD12, DST, RPLP1,
TAS2R14, TUBB6, PRKCA, RRBP1, PHLDA1, DOCK5, FRMD4A, EFNA5, NAV2, LPP, PRELID2, SEPTIN9, PLEC, RAD51B, BPTF, FLNA, SMYD3, ARHGAP22, ACTN4, TPM1, IMMP2L, ENO2, ENO1, TENM2, CCDC91,
MAP4, DIAPH2, LAMB3, RPL35A, ITPR2, ETV6, ANTXR1, UBE2E2, MAGI2, PFKFB4, PRSS23, MPRIP, GRB10, ASPM, HMGA1, OSMR, WNK1, FER, HM13, ERGIC1, RPL9, TIMP2, CUX1, VPS13B, MBD5
